Organism: Mus musculus (genes given as human orthologs)
Source: ChEA3 benchmark signatures
Content: genes that go up after a single transcription factor is knocked out, knocked down or overexpressed (GEO study)

Genes (269):
ABHD1, ABLIM1, ACACB, ACAT2, ACKR1, ACOT4, ACSL4, ACTG1, ACVR2B, ADAT2, ADI1, AGO2, AGT, ALAD, ALDH1B1, AMDHD1, ANXA1, AP4S1, APCS, APOA4, APOC2, ARF5, AS3MT, ASL, ATAD3A,
ATF5, ATP4A, B3GALNT1, BCAT2, BCKDHB, BLOC1S1, BNIP3, BPNT1, BRAP, BTG2, CAP1, CBX4, CD207, CD99, CHURC1, COQ8B, COX6B2, CPTP, CRCP, CRELD2, CRIP1, CRYBG3, CSRP1, CTSE, CYB561,
CYP17A1, CYP26A1, CYP39A1, DACT1, DCLRE1A, DEDD2, DERL3, DHCR7, DNAJB11, DSTN, DUSP1, DYNLL1, EBP, EBPL, ELMOD3, ELOVL1, ELOVL5, ELOVL6, F12, FABP5, FAM167B, FAM20B, FAM32A, FAM3C, FDPS,
FGL1, FKBP5, FLNB, FMO1, FOXA3, FST, FZD4, FZD8, G0S2, G6PC1, GADD45G, GCK, GDE1, GDF10, GDF2, GDPD3, GNAT1, GOLIM4, GOT1, GPCPD1, GUK1, H2BC13, H4C2, H4C3, HAL,
HEXB, HGFAC, HMOX1, HSPA4L, HSPH1, HTATIP2, HYAL1, HYOU1, ID1, ID2, ID3, IGFBP1, IGFBP5, IL17RA, IL17RB, IL1RN, IMPACT, INMT, IRF6, ISYNA1, ITIH2, ITPR1, KDM2B, KLF10, KRTCAP2,
KYAT3, L3HYPDH, LAD1, LCN2, LDB1, LENG1, LPIN1, LRP4, LYPLAL1, LYRM2, MAP3K5, MBD1, MBNL1, MED21, MKNK2, MMD2, MPV17L, MPZL2, MRPL23, MTAP, NAB2, NAMPT, NEAT1, NEDD1, NEK3,
NGEF, NGRN, NNMT, NNT, NOP58, NRBP2, NREP, NRG4, NRP1, NUCB2, OAF, OCEL1, ODC1, OGFRL1, ONECUT1, OSBPL2, P2RY1, PACS2, PAICS, PAM, PAPSS1, PARP16, PDIA3, PER2, PEX26,
PHLDA1, PIGP, PKD2, PLA1A, PLIN5, PLK3, PM20D1, PMVK, PNP, POR, PPA1, PPARGC1B, PPAT, PPIB, PPL, PRG4, PRLR, PRODH2, PRTN3, PRXL2B, PTP4A1, PTTG1, RAB30, RASL11B, RBP1,
RCHY1, RDH11, RETREG1, RGS1, RGS5, RHOJ, RNF145, RORC, RPN1, RTN4, RUSC2, S100A8, SAE1, SAP30, SDC1, SDF2L1, SDS, SDSL, SEC14L4, SERPINA10, SERPINA6, SLC10A2, SLC25A15, SLC25A22, SLC25A25,
SLC25A47, SLC38A3, SLC3A1, SLC45A3, SLC46A3, SLC7A2, SLPI, SMAD6, SND1, SNX10, SOCS2, SPNS2, SPTLC2, ST3GAL5, STEAP4, STX2, SULF2, SULT1A1, SULT1D1P, TANGO2, TBC1D8, TBCB, TENT5C, TES, THRSP,
TIMM10, TM6SF2, TMCO4, TMEM184C, TMEM37, TMEM41A, TMEM50B, TOB1, TRIM24, TSPAN4, TSTD1, TXNIP, USP2, VNN3P, WEE1, XDH, ZBTB20, ZFR, ZKSCAN1

Experiment: NR1I3 KO MOUSE GSE40120 CREEDSID GENE 3067 UP
